Organism: Homo sapiens
Source: Harmonizome dataset Tahoe Therapeutics Tahoe 100M Perturbation Atlas
Set type: drug perturbation
Association: gene-drug perturbation associations by differential expression of gene following drug perturbation
Measurement: gene expression by RNA-seq

Increased expression (100):
HSP90AB1 FN1 HNRNPA1 MYH9 HSP90AA1 NPM1 TMSB4X CCNL1 FXR1 SDC4 PCBP2 TPM3 HNRNPA2B1 HNRNPH1 YWHAZ HSPA8 NAMPT CALR ADAM9 HNRNPU MYL6 ELL2 BHLHE40 DHX15 TSC22D2
PPP1R15A HNRNPDL LDHA RAD21 PAPOLA TBL1XR1 CTNNB1 DSCAM EIF4A2 IRF6 MSN VEGFA PEG10 PTK2 MAL2 ANXA5 DYRK1A ASPH KDM3A MAP4K5 SMG7 APP KRT8 PPP2R2A USP3
MSMO1 DDIT4 EEF2 EEF1A1 DUSP10 RNF145 YWHAE MATR3 RAD23B ACTR3 ELF3 NUP58 SPAG9 RPL4 MYO6 SET PPARD CTNNA1 PLAU NFKBIA MTMR3 RYBP KDM6A DNAJC5 SF3B1
BTAF1 HSPD1 UBR5 SFPQ CDC73 ATP13A3 AFDN PLEC HSPA9 EIF3A DDX5 G3BP2 MCL1 EIF4G2 WDR43 SRSF5 ABI1 BRD2 EIF4G1 ABTB2 TFRC YTHDC1 CANX HDGF FHIP1A

Decreased expression (100):
GAPDH, FTL, TMSB10, ITGA2, ACTG1, NDRG1, PTMA, TPT1, S100A6, IFI27, S100A10, RPL34, RPLP1, ERC2, RPL35A, ISG15, IFI6, RPS19, IFITM3, EFNA5, RPLP2, IGFBP3, RPS8, RPS6, MT2A,
RPL8, LIMCH1, TM4SF1, IFITM1, RPL23, RPS23, CSTB, LY6E, IFI16, SERPINB1, HSPA5, PARP14, FBXO32, HMGA1, FTH1, PLOD2, EIF1, P4HA1, RPS29, RPL28, TANC2, S100A9, RPS25, EXT1, RPL12,
GPRC5A, COXFA4L3, GNAS, ZBTB20, RPS27, RPL36, RPL32, WSB1, LMO7, MDK, SOX4, HSP90B1, RPS13, CD2AP, RALGPS2, RPS14, LPP, ZFP36L1, NPEPPS, GOLGA4, MX2, ITCH, H1-0, MAP1B, SACK1A,
CASK, RPL19, BASP1, RRBP1, RPL31, RPS15, RAB11FIP1, TMEM263, DDX60, LGALS1, RPL9, RPL37, RNF213, UQCRB, RPS21, MCTP2, RPS27A, RPS5, DLG1, TMEM123, ATXN1, KRT19, RPL35, CDCP1, GOLGB1

Set: Asciminib_NCI-H2347
Asciminib perturbation in NCI-H2347 cell line (Tahoe Therapeutics)
